# FEZF1

Organism: Homo sapiens
Source: CM4AI KOLF21J CRISPRi Gene Perturbation Atlas, Harmonizome

Up-regulated genes (241):
FXYD3, PCDHGC5, ICAM2, GGCT, SMAD7, DUSP8, CIMIP2A, PNMA6F, ANKRD35, TACSTD2, RIC1, SLC45A2, LILRB3, ZAR1, SERPINB5, ADAMTSL5, PARD3B, HSD3B2, LOC107986837, INPP5B, KCNK7, PEF1, RAB6B, EFCAB12, AQP7,
PCDHGB1, SLC4A9, MAGEB17, MPIG6B, MCHR1, USP26, AVPR1B, C22orf42, KLK4, FAM181B, MUC20, OR2AJ1, H4C5, AMIGO1, AP2B1, PCDHA2, VDR, ABCC11, CRY2, GPR35, PLCD3, CD300LG, MAGEC3, PROP1, S100A3,
CES4A, PRDX5, TAS2R50, HTR6, NYNRIN, SPACA4, TMPRSS12, PLCB4, DEFB134, RNF183, KNG1, OPN4, PPP1R3G, CDKN2A, TNFRSF13B, DSTN, MAB21L3, OLIG3, BFSP2, NSG2, ZNF490, PRSS36, P3H2, ANKRD61, SPATA31H1,
TNRC6B, GOLGA8J, MT3, CLEC1A, CD22, WNT4, OPRK1, TNFSF10, FAM9B, OR6C1, IRAG2, HKDC1, TNFRSF17, HPGDS, FAM3C, LYPLAL1, CPNE5, GPR83, DMBX1, CRIP1, ISL2, SERPINA1, WNT9B, SEPHS1, TG,
COX7B, CPA2, PIK3C2G, ZNF24, TDRD9, SLC20A2, ARL14EPL, NDUFV2, NKPD1, DNAJB2, AP4S1, IL17REL, SOCS7, DBH, ADGRG2, XAF1, MAP3K7CL, GNG13, GAS2L1, PTP4A1, CXCL14, STX12, SERPINB3, TDRD1, BASP1,
LDLRAD2, OR10A6, KRT17, CDK19, FNTB, F11, JAML, OSBPL5, C6orf132, RUNX3, RGS21, CAMK2G, OR13C3, SPINK1, ASPA, CIMIP4, MBD4, NACA2, HTRA4, B3GALT2, POU4F1, ZAP70, CHUK, AHCYL1, PHEX,
CNTF, GNAT1, GAL3ST2, TNFSF4, TXLNA, HCN3, GPR37L1, STRIP1, TUBAL3, KCNV1, RAB7B, AVP, AJUBA, CYP2A6, EDA2R, ASIC3, SP5, ADRB1, EGFL7, TM4SF1, OR9H1, MILR1, SH2D6, PIMREG, SEC24A,
SPEM1, PTPRH, RAB40AL, PCDHGA9, MBLAC1, CSF3, SMDT1, CD276, CFAP206, GJC2, NUDT18, PSMA8, SPINT4, MTMR11, LCN12, CFAP107, AMIGO3, NECTIN4, C1QL2, BARHL2, OR5H2, GBP3, ATG9B, SKIC2, NEUROG3,
MMD, TM4SF19, SLC6A12, GPR85, TEX101, DYTN, RORC, GABRD, CDRT15, TMEM213, PRDX3, FDXACB1, CCR7, OLFML1, CATSPERH, PHOX2A, RNASE11, SOAT2, TMOD4, MYF6, GOLGA8Q, RETNLB, KIF13B, OR1L6, EXOC1L,
DRC5, GIMAP2, NUCKS1, CCDC166, B3GNT5, CDC42BPG, CTXND1, CRYGA, NKX2-5, CHRNA1, TBC1D10C, VNN2, TMEM196, ERVW-1, ERCC5, OR13G1
